Organism: Homo sapiens
Source: CM4AI KOLF21J CRISPRi Gene Perturbation Atlas, Harmonizome

Up-regulated genes (228):
IRF8 CRYBA1 ALDOB MEIG1 CHRM4 CDHR5 MARCOL UBR3 DLGAP2 FMO2 TMPRSS15 ACRBP TMPRSS11A ANKRD30A AKNAD1 CLDN16 CST9 MYH7B MFSD8 BBS7 NR3C1 ANXA8 WDR20 LAMB3 GAD1
CCNF SOSTDC1 SERPIND1 SLC22A13 ZPBP SPATA9 PFN2 FOXE3 TULP1 OCM OR2A14 CLDN34 CPHXL GSTT2B SIX3 DUXA AGTR1 ZNF750 CPLX4 SAMD5 LTK C3orf80 NLRC3 LAG3 ASCL5
NACA2 ADORA3 VCX3A ANKRD1 SPDYC DPRX TBC1D31 C1GALT1C1 AJM1 TPSD1 RPA4 FOSB LY6G5C SDHB HCLS1 CHRNA6 H4C8 DNAJC5G H3C13 TCTN3 VENTX MIOX DLK1 RSPH4A KCNK7
LY6G6C OR1B1 P2RX7 RPL10A NUTM2D PDIA2 RAB27B TTC14 MS4A13 CFAP276 HNRNPF CABP7 ZNF492 MARVELD2 ERAP2 BSPH1 LCP2 CHRM1 DQX1 KLK11 IL36R PAQR4 FAM228A ADAMTS15 SLC22A14
CHST5 HACD3 SSTR1 MAGEC3 C1QL2 LRRC55 BTC SLC17A6 KHDC3L MAB21L1 LRRC74B ISX HEATR9 TEX55 RAB36 TMPPE RPS27L RHO MGAT4B GOLGA6B ABCG8 MSI1 NADSYN1 NLRP9 GRIN3B
HPS1 SEMA3D NTF4 RSPO3 SIAH3 OVCH1 LOC124906892 IQCN GATA4 FETUB MARCHF3 ALAS1 C2CD4B ARHGEF15 WDR64 NEU4 CRYGN PCDHB10 CBY2 RBM47 PABPC1L2A CRHBP MICU1 LCNL1 ABCC3
NDRG1 NIM1K YIPF6 DND1 B3GALT2 ASMT SLC1A7 MYO16 MS4A4A SLC44A4 CXorf58 ATP5MGL MCEE ABCA9 DDX43 IFI16 CD70 GSTM5 NWD1 TMSB4X OLFML3 ADGRF4 PLCZ1 RARRES2 ADCY4
IAPP FCF1 SERPINA11 MEIOSIN CIT SNRPD3 ARHGAP15 CNNM4 SOWAHA FZD1 RPL36A SNAP25 SHD OTOA VAMP1 JMJD8 NPAP1 NIPSNAP3B NXPH4 CXCL13 C17orf114 AKR7A3 PHF24 PTPN22 NLRP10
RPS17 LCN12 C1QL4 ADGRG1 EEF1A1 PLA1A STK35 FAM240B MED19 HTR6 OR8D4 VWA5B2 USP25 LPAR5 GTF2A1L ERCC2 MYH15 SF3A1 SCRT2 CDKN2A TOPAZ1 HLA-DQB1 GAK SCN2B TNFSF15
LRRC24 ABCC9 TMEM191C

Silenced gene: ERVV-1
